Organism: Rattus norvegicus
Source: Enrichr library DrugMatrix
Set type: genes differentially expressed in rat or human cells and tissues after a compound
Resource: https://ntp.niehs.nih.gov/drugmatrix/

Up-regulated or higher (343):
A2m Aadac Acaa2 Acadl Acadm Acadvl Acox1 Acsl4 Acss2 Acyp1 Adamts1 Adh1c Adh4 Adi1 Adra1b Ahcy Aifm1 Ak3 Akr1c14 Alad Alb Aldh3a2 Amacr Ammecr1l Apoa1
Apoa2 Apoa5 Apoe Araf Arl1 Asgr2 Atp5f1d Atp6v1h Baat Babam2 Banf1 Bcas2 Bckdhb Bloc1s2 Bpnt1 Bri3 Bsg Btf3 C1qbp C4bpa C4bpb C5h1orf50 Ca5a Ccdc22 Ccs
Cd14 Cd302 Cdo1 Cdv3l1 Cert1 CES5 Cfi Chst10 Churc1 Cib1 Clk4 Cnot8 Comt Copb2 Cops9 Copz1 Cox14 Cox18 Cox19 Cox7b Cp Cpn1 Cpne8 Cstb Ctsh
Cxcl1 Cyb5a Cyp17a1 Cyp1a2 Cyp2c6 Cyp2e1 Cyp51 Cyp7a1 Ddx1 Decr1 Degs1 Dennd5a Dio1 Dnaja2 Dph3 Dpp4 Dpyd Ehhadh Eif2s1 Eif3g Eif4a1 Eif4ebp1 Emc3 Ephx2 Erlin1
F10 F5 Fbxw5 Fdft1 Fgb Fmo1 Fmo5 G0s2 Gadd45a Gadd45gip1 Gars1 Gc Gda Gdf15 Gemin6 Glod5 Glul Glyatl2 Gpat4 Grn Grpel1 Gsr Gstm1 Guk1 Gys2
Hacl1 Hadh Hadhb Herpud1 Hmga2 Hmox1 Hp Hpn Hprt1 Hrg HSD3B Hspa5 Hspa8 Hspe1 Iah1 Igfbp2 Igfbp3 Il6r Inhbe Inmt Ip6k1 Irak1 Itpa Jagn1 Kgd4
Pnp Klkb1 Lamtor2 Laptm4b Larp4b Ldhd LOC120102456 Lrp1 Lrp11 Lsr Lurap1l Lyplal1 Mag Marchf6 Mat1a Mat2b Mbd3 Mcee Mcrip2 Mdh2 Mgp Mif Mpst Mrpl15 Mrpl43
Mrpl9 Mrps23 Mrps31 Mrps7 Msmo1 Msrb1 Mst1 Mtarc1 Mtarc2 Naxe Ndufa5 Ndufs7 Nherf1 Nipsnap1 Nipsnap3a Nlgn2 Nme3 Npc2 Npm1 Nptxr Nqo1 Nr1h4 Nsun2 Nudt21 Nupr1
Oas1k Ostf1 Pah Pbld1 Pccb Pdk1 Pecr Pemt Pfdn5 Pfkfb1 Pgk1 Phb2 Pigu Pkp2 Plg Plrg1 Pold4 Polg2 Polr2i Popdc2 Ppcs Ppif Prdx2 Prdx4 Prkd3
Proc Prodh2 Prph Psma1 Psma4 Psma6 Psmb7 Psmc4 Psmd3 Psmd4 Psme1 Ptgis Ptpa Puf60 Pxmp2 Rab5if Rack1 Rars2 Rbp1 Reep6 Retsat RGD1561181 RGD1563521 RGD1564906 RGD1565157
Rnase4 Rnd2 Rnf128 Rnpep Rnps1 Rpl10 Rpl10a Rpl12 Rpl21 Rpl23 Rpl39 Rps10 Rps11 Rps15 Rps17 Rps19 Rps20 Rps3a Sar1b Sc5d Sdf2l1 Sec11a Sec23b Selenop Selenow
Serpina10 Serpina11 Serpina3c Serpina3m Serpina3n Serpind1 Serping1 Sert1 Shmt2 Slc22a7 Slc27a2 Slc31a2 Slc7a7 Slco2b1 Smad5 Smim14 Snrnp25 Sparc Spcs3 Srd5a1 Srm Srp68 Stap2 Stat2 Stat3
Stmp1 Suclg1 Sult1a1 Sult2a1 Tacr1 Taldo1 Tars1 Tcp1 Tfrc Timm10 Timm13 Timm17a Tm4sf4 Tmed9 Tmem147 Tmem14c Tmem205 Tmem218 Tmem223 Tmem256 Tmt1a Tmub1 Tp53i13 Tpt1 Trap1
Tslig2 Ttc1 Txnip Tyrobp Ube2v2 Ubl3 Ubqln4 Ufsp2 UGT1A6 Uso1 Usp18 Vps29 Wdr12 Wfdc2 Yars1 Yipf1 Yipf5 Zeb1

Down-regulated or lower (257):
Hal, Pon1, Dnase1l3, Ndufs2, Tmbim6, Kat2b, Cideb, Nrep, Cyp4f6, Rcbtb2, Etfb, Osgin1, Lamp1, Cxxc5, Rida, Tmed10, Acta2, Ndfip1, Spp2, Rps8, Tm9sf2, Adtrp, St3gal6, Gckr, Isca2,
Gsta2, Cyp2a2, Psmb4, Crot, Park7, Abat, Peli1, Katnbl1, Atp6ap2, Me1, Tnfrsf9, Fabp7, Dnajc3, RGD1565889, Adhfe1, Ces1c, Map2k5, Pth2r, Ghdc, As3mt, Maob, Akr1a1, Rnls, Sypl1, Tcea3,
Abcc6, Foxa2, Fads1, Itih4, Abcb11, Pdia5, Tmem150a, Ca3, Slc19a2, Lypla1, Selenof, Kdelr2, Psme4, Atp5f1a, Csrp1, Rai14, Cdh1, Ppp1r3c, Clpx, Stac3, Uqcrh, Ppp4r3a, Mpp1, Sdhb, Pabir1,
Ssna1, Slc39a4, Tgoln2, Hao2, Lcat, Ei24, Psmb3, Ddc, Nsdhl, Ethe1, Amfr, Tmem176a, Cavin3, Hnrnpm, Lhpp, Tst, G6pc1, Dgat2, Sds, Wbp1l, Pklr, Aldh6a1, Ankrd13c, Cdc42, Uqcrc2,
Rdh16, Mgmt, Ybx1, Perp, Hmgn1, Ndufb10, Ppa1, Pacc1, Avpr1a, Pc, Smagp, Chmp5, Tubb4b, Id2, Rpl6, Gck, Cpb2, Ugt2b15, Pdia4, Ccl6, Cdc50a, Ugdh, Grhpr, Ndufv2, Tmem50a,
Cpq, Rfc1, Fbxo7, Cth, Ndufa3, Fads2, Ttn, Slc25a30, Cd74, Eef1g, RGD1309362, Psmg1, Ndufb8, Atp5mc3, Smpd1, Nr0b2, Gnmt, Itm2c, Ttc13, Ugp2, Insig2, Ftcd, Otc, Kank1, Eif5,
Prdx1, Depp1, Pmvk, Atp5mc1, Gjb1, Tsc22d1, Tollip, Arhgef19, Emc10, Lamp2, Sumo3, Aif1, Kynu, LOC120101643, Fth1, Spon2, Sult1e1, Znrf1, Fah, Psme2, Atp5mf, Fahd1, Rarres2, Enpp3, Echs1,
Hibadh, Kcna2, Adipor2, Cyp2c11, Pnrc1, Dus1l, Fyttd1, Lipc, Nt5e, Ctsc, Pcbp1, Col18a1, Fbp1, Rnf10, Sec22b, Acaa1b, Timm8a1, Mgat4b, Cyp3a18, C9, Gbe1, Upb1, SULT1C1, Qki, Stard10,
RT1-Da, Tspan12, Tsku, Gamt, Azgp1, Pyroxd2, Cyp3a23-3a1, Ctdsp1, Tmem134, Plekhf1, Os9, Acsl1, Ung, Nme2, Adra2b, Psmc1, Fasn, Fabp1, Tram1, Pigr, Fetub, Hsd17b6, Fahd2a, Sigmar1, Hsd17b10,
Scp2, Enpp2, Mgst1, Ran, Myh9, Dhtkd1, Ldhal1, Pts, Ikzf5, Gucy1b2, Cyp2c22, Pgap6, Zfand6, Bach1, Optn, Mpc1, Dab2ip, Tnfsf12, Zfp36l1, Asic3, Furin, Pck1, Ldha, Apoc1, Rpl35a,
Gldc, Arap1, Haao, Plpp3, Ephx1, Ndufb7, Bmp1

Gene set: Azithromycin-50 mg/kg in Water-Rat-Liver-0.25d
